CPC006 SW620 6H-nsc 95397-10.0
Homo sapiens, Enrichr library LINCS L1000 Chem Pert

Set type: genes differentially expressed after treatment with a drug or compound
Resource: https://clue.io/

Up-regulated or higher (129):
ACAA2, ACTG1, ADAM17, ADH5, ADIPOR1, AHCYL2, AMACR, ANKRD12, AP1M2, APMAP, APOE, AQP1, ARHGAP28, ARID4B, ARPC2, ASB4, ASPN, ASRGL1, ATG9A, ATP2B1, ATXN2L, AZGP1P1, BAP1, BAX, BBS4,
BCLAF1, BHLHE40, BIN1, BNC2, BORCS6, C1QA, C2, C5, CACNB2, CALM1, CAPZA2, CARD10, CARMIL1, CAT, CAV2, CCDC106, CCHCR1, CCL25, CCR9, CDC14B, CDC40, CDH3, CENPS, CEP76, CEP97,
CFLAR, CLU, COPZ1, CREB3L1, CTF1, CYLD, DCAF15, DDIT4, DDX31, DNAI2, DNAJB4, DOCK6, DTL, DUSP6, ENDOU, ENPP1, ENTREP3, EPHA3, EZH2, FAM131B, FAM149B1, FERMT2, FRMPD1, FUT1, GBE1,
GOLGA2, GPC1, GRIK1, GYS1, H2BC8, HEBP1, HEMK1, HLA-DRA, HLF, HLTF, HOMER2, HSD17B11, HUS1, IFT122, IL16, IL21R, IL6ST, INPP1, INTS3, ITCH, JPT2, KANSL1L, KBTBD2, KCNF1, KCNMA1,
KRT32, LDOC1, LHCGR, LIMCH1, MRPS16, NAXD, OGT, OPLAH, PDGFRA, PHGDH, PKP3, POLD4, PPP1R14B, PRDM1, PROS1, PTK2B, PTN, RAI14, RBMX, REEP5, RNMT, SH3BP5, SLC5A6, TCP10L3, TMEM59L,
VAMP4, XK, ZNF329, ZWINT

Down-regulated or lower (41):
- ACHE (acetylcholinesterase (Yt blood group))
- GCNT3 (glucosaminyl (N-acetyl) transferase 3, mucin type)
- ACO2 (aconitase 2)
- TAC1 (tachykinin precursor 1)
- SCAND1 (SCAN domain containing 1)
- AMOT (angiomotin)
- IGF1R (insulin like growth factor 1 receptor)
- CLPP (caseinolytic mitochondrial matrix peptidase proteolytic subunit)
- ME2 (malic enzyme 2)
- FKBP4 (FKBP prolyl isomerase 4)
- NALF2 (NALCN channel auxiliary factor 2)
- ARL6IP4 (ARF like GTPase 6 interacting protein 4)
- MAST2 (microtubule associated serine/threonine kinase 2)
- GABRA6 (gamma-aminobutyric acid type A receptor subunit alpha6)
- ASF1B (anti-silencing function 1B histone chaperone)
- GNAT1 (G protein subunit alpha transducin 1)
- HMOX2 (heme oxygenase 2)
- APOF (apolipoprotein F)
- CIZ1 (CDKN1A interacting zinc finger protein 1)
- GM2A (ganglioside GM2 activator)
- GP2 (glycoprotein 2)
- SEC23A (SEC23 homolog A, COPII component)
- SGF29 (SAGA complex associated factor 29)
- EPB41L1 (erythrocyte membrane protein band 4.1 like 1)
- AP3S2 (adaptor related protein complex 3 subunit sigma 2)
- ABCB9 (ATP binding cassette subfamily B member 9)
- AKIRIN2-AS1
- FEZ2 (fasciculation and elongation protein zeta 2)
- ZNF132 (zinc finger protein 132)
- MAPKAP1 (MAPK associated protein 1)
- ANAPC5 (anaphase promoting complex subunit 5)
- NTRK2 (neurotrophic receptor tyrosine kinase 2)
- GPAA1 (glycosylphosphatidylinositol anchor attachment 1)
- ALDH6A1 (aldehyde dehydrogenase 6 family member A1)
- ACOX1 (acyl-CoA oxidase 1)
- CEP104 (centrosomal protein 104)
- NR3C1 (nuclear receptor subfamily 3 group C member 1)
- SPICE1 (spindle and centriole associated protein 1)
- CCL22 (C-C motif chemokine ligand 22)
- ERBIN (erbb2 interacting protein)
- NR3C2 (nuclear receptor subfamily 3 group C member 2)
